# CPC008 A549 6H-BRD-K64058329-10.0

Organism: Homo sapiens
Source: Enrichr library LINCS L1000 Chem Pert
Set type: genes differentially expressed after treatment with a drug or compound
Resource: https://clue.io/

Up-regulated or higher (85):
- ABI2 (abl interactor 2)
- ACO2 (aconitase 2)
- AFF1 (ALF transcription elongation factor 1)
- ALDH7A1 (aldehyde dehydrogenase 7 family member A1)
- ARSD (arylsulfatase D)
- ATG3 (autophagy related 3)
- ATP10B (ATPase phospholipid transporting 10B (putative))
- ATP2B3 (ATPase plasma membrane Ca2+ transporting 3)
- ATP6V0A1 (ATPase H+ transporting V0 subunit a1)
- BMP3 (bone morphogenetic protein 3)
- C2orf68 (chromosome 2 open reading frame 68)
- CAPG (capping actin protein, gelsolin like)
- CCND2 (cyclin D2)
- COPS7B (COP9 signalosome subunit 7B)
- CPOX (coproporphyrinogen oxidase)
- DDX31 (DEAD-box helicase 31)
- DKFZP434A062 (uncharacterized LOC26102)
- DLEC1 (DLEC1 cilia and flagella associated protein)
- DLGAP2 (DLG associated protein 2)
- DTNA (dystrobrevin alpha)
- ENDOU (endonuclease, poly(U) specific)
- FERMT2 (FERM domain containing kindlin 2)
- FN1 (fibronectin 1)
- FOXN1 (forkhead box N1)
- FPGS (folylpolyglutamate synthase)
- GFAP (glial fibrillary acidic protein)
- GJD2 (gap junction protein delta 2)
- HAVCR1 (hepatitis A virus cellular receptor 1)
- HEATR1 (HEAT repeat containing 1)
- HIGD2A (HIG1 hypoxia inducible domain family member 2A)
- HLTF (helicase like transcription factor)
- HMBS (hydroxymethylbilane synthase)
- HSPH1 (heat shock protein family H (Hsp110) member 1)
- HTT (huntingtin)
- HUNK (hormonally up-regulated Neu-associated kinase)
- HUS1 (HUS1 checkpoint clamp component)
- IER3IP1 (immediate early response 3 interacting protein 1)
- IFT81 (intraflagellar transport 81)
- IKBKE (inhibitor of nuclear factor kappa B kinase subunit epsilon)
- IL12A (interleukin 12A)
- INHBE (inhibin subunit beta E)
- IQGAP1 (IQ motif containing GTPase activating protein 1)
- ITCH (itchy E3 ubiquitin protein ligase)
- ITGA2B (integrin subunit alpha 2b)
- ITGB3 (integrin subunit beta 3)
- KCNA5 (potassium voltage-gated channel subfamily A member 5)
- KCND3 (potassium voltage-gated channel subfamily D member 3)
- KCNQ1DN (KCNQ1 downstream neighbor)
- KRIT1 (KRIT1 ankyrin repeat containing)
- KRT4 (keratin 4)
- LOXL2 (lysyl oxidase like 2)
- LPCAT4 (lysophosphatidylcholine acyltransferase 4)
- LRCH1 (leucine rich repeats and calponin homology domain containing 1)
- MAP3K7 (mitogen-activated protein kinase kinase kinase 7)
- MELK (maternal embryonic leucine zipper kinase)
- MOG (myelin oligodendrocyte glycoprotein)
- NCAPD2 (non-SMC condensin I complex subunit D2)
- NOX1 (NADPH oxidase 1)
- NR0B1 (nuclear receptor subfamily 0 group B member 1)
- NR0B2 (nuclear receptor subfamily 0 group B member 2)
- NR2E3 (nuclear receptor subfamily 2 group E member 3)
- NRP1 (neuropilin 1)
- NRTN (neurturin)
- PRAMEF11 (PRAME family member 11)
- PREPL (prolyl endopeptidase like)
- PRNP (prion protein (Kanno blood group))
- PTMA (prothymosin alpha)
- PVR (PVR cell adhesion molecule)
- RASGRF1 (Ras protein specific guanine nucleotide releasing factor 1)
- RECK (reversion inducing cysteine rich protein with kazal motifs)
- RENBP (renin binding protein)
- RETREG2 (reticulophagy regulator family member 2)
- SLC25A46 (solute carrier family 25 member 46)
- SYNRG (synergin gamma)
- TAF4 (TATA-box binding protein associated factor 4)
- TAPBPL (TAP binding protein like)
- TAX1BP1 (Tax1 binding protein 1)
- TCF12 (transcription factor 12)
- TCF3 (transcription factor 3)
- TFPI (tissue factor pathway inhibitor)
- TM4SF1 (transmembrane 4 L six family member 1)
- ZNF33B (zinc finger protein 33B)
- ZNF821 (zinc finger protein 821)
- ZNF83 (zinc finger protein 83)
- ZNF862 (zinc finger protein 862)

Down-regulated or lower (85):
- DSP (desmoplakin)
- BRD4 (bromodomain containing 4)
- APPBP2 (amyloid beta precursor protein binding protein 2)
- EDA (ectodysplasin A)
- IL1B (interleukin 1 beta)
- CREBZF (CREB/ATF bZIP transcription factor)
- FHL1 (four and a half LIM domains 1)
- DUSP1 (dual specificity phosphatase 1)
- FKBP2 (FKBP prolyl isomerase 2)
- WASHC4 (WASH complex subunit 4)
- ECEL1 (endothelin converting enzyme like 1)
- PLEKHH3 (pleckstrin homology, MyTH4 and FERM domain containing H3)
- FGFR2 (fibroblast growth factor receptor 2)
- CYP39A1 (cytochrome P450 family 39 subfamily A member 1)
- INPP5D (inositol polyphosphate-5-phosphatase D)
- SPATA6L (spermatogenesis associated 6 like)
- CDK10 (cyclin dependent kinase 10)
- DNAI1 (dynein axonemal intermediate chain 1)
- CAPZB (capping actin protein of muscle Z-line subunit beta)
- EXOG (exo/endonuclease G)
- APOC4 (apolipoprotein C4)
- GRIN1 (glutamate ionotropic receptor NMDA type subunit 1)
- DNAJC16 (DnaJ heat shock protein family (Hsp40) member C16)
- ZWINT (ZW10 interacting kinetochore protein)
- CA14 (carbonic anhydrase 14)
- SRSF11 (serine and arginine rich splicing factor 11)
- TMEM267 (transmembrane protein 267)
- PRR15L (proline rich 15 like)
- FPR3 (formyl peptide receptor 3)
- APLP2 (amyloid beta precursor like protein 2)
- FOXO4 (forkhead box O4)
- FANCI (FA complementation group I)
- COG7 (component of oligomeric golgi complex 7)
- KLHL21 (kelch like family member 21)
- CX3CR1 (C-X3-C motif chemokine receptor 1)
- H3C8 (H3 clustered histone 8)
- CREM (cAMP responsive element modulator)
- HFE (homeostatic iron regulator)
- ANKRD10 (ankyrin repeat domain 10)
- FLOT1 (flotillin 1)
- HSPA1A (heat shock protein family A (Hsp70) member 1A)
- FADS1 (fatty acid desaturase 1)
- CCDC28B (coiled-coil domain containing 28B)
- EGFR (epidermal growth factor receptor)
- CHRD (chordin)
- BRCA2 (BRCA2 DNA repair associated)
- ACOX3 (acyl-CoA oxidase 3, pristanoyl)
- CXCR3 (C-X-C motif chemokine receptor 3)
- APP (amyloid beta precursor protein)
- RBM34 (RNA binding motif protein 34)
- PCM1 (pericentriolar material 1)
- DDX3X (DEAD-box helicase 3 X-linked)
- DZIP1 (DAZ interacting zinc finger protein 1)
- ADNP (activity dependent neuroprotector homeobox)
- OSGIN1 (oxidative stress induced growth inhibitor 1)
- COMP (cartilage oligomeric matrix protein)
- PIK3R4 (phosphoinositide-3-kinase regulatory subunit 4)
- RHOV (ras homolog family member V)
- CDC42BPA (CDC42 binding protein kinase alpha)
- PAICS (phosphoribosylaminoimidazole carboxylase and phosphoribosylaminoimidazolesuccinocarboxamide synthase)
- CEP164 (centrosomal protein 164)
- DDR1 (discoidin domain receptor tyrosine kinase 1)
- ELK4 (ETS transcription factor ELK4)
- ZXDB (zinc finger X-linked duplicated B)
- GABRA4 (gamma-aminobutyric acid type A receptor subunit alpha4)
- ASGR2 (asialoglycoprotein receptor 2)
- FOXF1 (forkhead box F1)
- ELAVL1 (ELAV like RNA binding protein 1)
- MAMLD1 (mastermind like domain containing 1)
- CCDC40 (coiled-coil domain 40 molecular ruler complex subunit)
- PPP1R17 (protein phosphatase 1 regulatory subunit 17)
- FAM13A (family with sequence similarity 13 member A)
- PKLR (pyruvate kinase L/R)
- NR1I2 (nuclear receptor subfamily 1 group I member 2)
- FFAR2 (free fatty acid receptor 2)
- PLXNA1 (plexin A1)
- TFDP1 (transcription factor Dp-1)
- DDX41 (DEAD-box helicase 41)
- JPT2 (Jupiter microtubule associated homolog 2)
- RAB21 (RAB21, member RAS oncogene family)
- NPRL2 (NPR2 like, GATOR1 complex subunit)
- COL10A1 (collagen type X alpha 1 chain)
- CASP3 (caspase 3)
- IDS (iduronate 2-sulfatase)
- CREB1 (cAMP responsive element binding protein 1)
